Set: BRD-K86727142_-666_A375_6.0_h_10.0_um
Species: Homo sapiens
Database: Harmonizome dataset LINCS L1000 CMAP Signatures of Differentially Expressed Genes for Small Molecules
Set type: small molecule perturbation
Association: gene-small molecule associations by differential expression of gene following small molecule perturbation
Measurement: gene expression by L1000 assay

Increased expression (22):
- PLAAT3 (phospholipase A and acyltransferase 3)
- NELL2 (neural EGFL like 2)
- BHLHE41 (basic helix-loop-helix family member e41)
- FHL2 (four and a half LIM domains 2)
- ACSL1 (acyl-CoA synthetase long chain family member 1)
- ARHGEF2 (Rho/Rac guanine nucleotide exchange factor 2)
- KRT7 (keratin 7)
- SCGB2A2 (secretoglobin family 2A member 2)
- CAPG (capping actin protein, gelsolin like)
- FXYD3 (FXYD domain containing ion transport regulator 3)
- TPD52L1 (TPD52 like 1)
- DDIT4 (DNA damage inducible transcript 4)
- GATA3 (GATA binding protein 3)
- MMP7 (matrix metallopeptidase 7)
- MLPH (melanophilin)
- 1060P11.3
- HERPUD1 (homocysteine inducible ER protein with ubiquitin like domain 1)
- CHI3L1 (chitinase 3 like 1)
- TFF1 (trefoil factor 1)
- GADD45A (growth arrest and DNA damage inducible alpha)
- PLPP2 (phospholipid phosphatase 2)
- TRD (T cell receptor delta locus)

Decreased expression (15):
- ACTA2 (actin alpha 2, smooth muscle)
- AQP3 (aquaporin 3 (Gill blood group))
- ASTN2 (astrotactin 2)
- GPNMB (glycoprotein nmb)
- HSPA1A (heat shock protein family A (Hsp70) member 1A)
- LAMP3 (lysosome associated membrane protein 3)
- NES (nestin)
- PTN (pleiotrophin)
- RGS5 (regulator of G protein signaling 5)
- SELENOP (selenoprotein P)
- SPARC (secreted protein acidic and cysteine rich)
- SPARCL1 (SPARC like 1)
- TPSAB1 (tryptase alpha/beta 1)
- TUBB2A (tubulin beta 2A class IIa)
- VWF (von Willebrand factor)
